Organism: Homo sapiens
Source: KnockTF
Method: differential expression after knockdown or knockout of a transcription factor or cofactor; direction is not given

Most changed genes, in the source's order (500):
ANKRD1 NPPB APOF ANXA3 IFI44L CES1 FMOD ANXA1 F2RL2 IFIT1 LOXL4 GUCY2C IFIH1 IL18 BST2 MATN3 CXCL6 MAB21L2 HAL GLIPR1 THBS1 DDX60 UBASH3B AGR2 NID2
MYOF CCDC80 HP SCARNA3 ISG15 HERC6 IFITM1 THPO LRP1B PLXNC1 MGAM FMO1 MIR3189 GSTM4 CTSE UBE2L6 HMGCS2 FSTL3 AREG IRF9 DUSP1 BCO2 ENPP3 UCA1 SI
EDIL3 TLR3 ANGPTL3 GDF15 PLK2 TFPI2 GATM CPA6 TRHDE AMOTL2 EHD3 LYPD1 IFI35 NKAIN1 IFIT3 RRAS ANXA13 BMP2 TIMP4 TAGLN FJX1 IL32 TFF1 PRTG PALMD
OLR1 PLSCR1 TMEM200A CRIM1 SYNPO SHB RUSC2 MIR622 GAL PNPT1 CIDEC DUSP10 HSPB8 BNIP3L NPR2 SAMD4A DDIT4 HOXD1 MT1M MAP1B FSTL1 TM4SF20 MT1E LRP2 PELI1
HSD17B2 MT1F MT1X HPR MIR568 SAMD9 HEPACAM2 PRR15L IFITM4P CASZ1 SNAR-H CXCL5 JAG1 HEG1 FERMT1 GALNT13 AADAC KRT23 BIRC3 LOX RMND5A OPTN EIF2AK2 KDM5B SYTL5
PCDH9 PLAC8 CADM4 WWC1 SP110 FKBP7 A2M LRRC46 ACSL5 FLRT2 MIR548X SEL1L3 IQGAP3 CHML HOXD4 BICC1 RELN DPY19L2P2 CFHR4 GREB1L OAT C1orf210 TPM4 SNAR-B1 EPHB2
CP CXCL11 MBNL2 HEY1 IHH CHPF NDRG4 CHST15 CPEB4 PLLP TAGLN2 KDM3A DOCK11 ICAM1 VPS54 GYS2 TM4SF4 SNAR-C1 PPL PAIP2B EPHA2 TSPAN8 PAQR5 MRPS9 DDC
RIGI SCARNA6 PECAM1 LAD1 PGAP1 JUNB TDP2 DIAPH3 ANKZF1 VLDLR MIR320D1 LOC441455 DGAT1 MAFK CD38 TXNIP SMAD7 OLFML3 CERKL PACS1 LMNA IFIT5 MCEE PLXNA2 DLEU2L
PMS1 ZYX SHANK3 TMEM62 KLHL5 UACA ERAP2 FAT4 SLPI VEPH1 MT1L ABI2 ACSM3 TEX15 MMP14 SKAP2 OGFRL1 TRIM25 SCARNA5 KLHL14 MIR626 HSPA4L LCA5 OBSL1 VCL
EFNA1 REL HPD RGL1 VTRNA1-2 OSBPL6 CCNG2 PRRG4 ARL4D CREB5 GRB14 GBP4 ATG2B LAMP3 WWC2 SPAG1 VNN1 LCE1A MBOAT4 VIM EGOT TLCD2 CSRP1 C1orf21 TMT1A
PITX2 MIR181B1 HIBCH MOSPD1 SMAD6 CCDC138 AHSG NAB1 SPAG11B GLP1R SUMO1 RAPH1 SPAG4 NEXN ISM1 TIA1 PID1 DTX3L NFIX PDGFRL ZNF385B ACSM2B CPE CROT BCL11A
MRAS ADH6 CTSS MMP19 BEST3 PROC SNAR-D LOC90246 KRT18 HSPG2 TM4SF1 MIR548T FLJ25758 CX3CL1 FBXL20 OCLN AMDHD1 PTCD3 PSG8 TM4SF5 GXYLT2 CDX2 DCDC2 LIF CMBL
CNN2 DUSP7 CAPRIN2 ZNF222 MC3R SSTR1 EDN1 IFI44 ALMS1 ANTXR2 FGF11 GPR37 SUSD4 MAP3K14 MT2A CLDN6 AIP MAOA BTC HOOK1 SEMG2 SNAR-G2 RND2 ZG16 MIR545
ZC3H8 BTBD2 CPB2 MCOLN3 G6PD PBX3 UGT8 SESN3 AHNAK PEA15 CSRNP3 CDCA7 HKDC1 SH3RF1 SATB2 ZNF701 CC2D2A EPO MERTK KRT10-AS1 FGL1 MYEF2 BRD7P3 ANAPC1 MIR4268
BAAT BEND7 TSPAN18 WDR1 S1PR1 SPOPL DUSP4 PEX13 MIR2276 SYT7 DSTN STK39 LLGL2 PCDHB13 FOXQ1 PUS10 CNNM1 FOXN4 LOC285074 MCM6 UNC93B1 HABP4 STX3 CCND1 HOXA11
SARDH WDR12 TMEM177 AGXT2 LMCD1 MIR3943 CCL20 RAPGEF5 GCAT TPM1 MIR3170 HNMT KRTAP5-2 ACOT9 FBN1 MBOAT1 PPARA XDH KLF2 SVIL BCL2L1 LY75-CD302 KYNU MIR624 IL18R1
FBLN5 BAMBI MAP2K6 JUN MIR25 GFPT1 SMTN TRIM14 PCDHB11 HABP2 MID1 NIF3L1 POM121L8P RAET1K LAP3 RIMBP3B TMEM140 CRISPLD1 CSTA KCTD11 GSTM3 GOLM1 MIR3129 S1PR3 HPGD
DLC1 RHOBTB1 MIR3646 ANKAR TMEM158 SYT17 RGS3 OTX1 MIR601 CDS1 SIM1 BCL2L11 SYTL4 KATNAL1 MIR921 MIR130A WDR75 NCF2 EID2 NOX1 GSTA2 DKK1 CCNE1 CCL7 RBM4
TRIM2 CSF1 ANGEL1 ANXA2 FRY SBDSP1 PGM1 BCAS1 C2orf72 TMEM132E-DT CHST9 HOXA3 IL6R MIR642A GALNT7 CEACAM1 MIR27B ERP27 FZD3 LOC646813 MIR4282 PAPOLG AFTPH PTTG1 CA7
CFAP107 SMR3B HOXA1 MIR548Y RSAD2 VGLL4 ZNF142 MISO1 RAMP1 APOM C2orf68 GRTP1 SCARNA15 IL15 GMCL1 SOX12 DMRTA1 KRTAP9-9 ZNF563 ADCY9 ARHGAP42 MIR21 MIRLET7F1 EHD4 EIF2AK3

Perturbed factor: STAT1 (DataSet_03_257)
